BRD-M86331534_BJM-ctd2-9_OV7_6.0_h_10.0_um
Homo sapiens, Harmonizome dataset LINCS L1000 CMAP Signatures of Differentially Expressed Genes for Small Molecules

Set type: small molecule perturbation
Association: gene-small molecule associations by differential expression of gene following small molecule perturbation
Measurement: gene expression by L1000 assay

Increased expression (87):
GRB7, MMP1, GOLGA8A, MMP12, VNN1, FEZ1, PEG3, CLC, MMP3, CYP26B1, CDKN1C, TSPAN6, LAMP3, TWIST1, OAS1, ASPN, TIMP2, RBP4, NR4A2, TMSB15A, USP6NL, MBNL2, LIMCH1, RAPGEF5, ISYNA1,
1060P11.3, ICAM1, ATF3, PDGFRA, H2AC6, GNAI1, NEBL, CXCL2, CCND2, GUCY1B1, ENTPD1, VTCN1, XIST, IFI6, IL1RN, IGFBP5, GALNT6, LMO4, CALM3, SPRY1, CLDN3, CHIC2, ASNS, MTHFD2, CEACAM6,
DPT, WFDC1, RARRES2, PXMP2, EGR2, PFKFB3, GATA2, C5AR1, SOX9, IL6, PTGS2, AREG, ADO, FGL2, AUTS2, BTG2, PCK1, MYO1D, NCF2, LARP6, KLF5, CD55, CREM, GADD45A, PAPSS2,
RGCC, DSC2, PIP5K1B, SCARB2, CPE, HBB, KCNJ2, RUBCNL, IER3, GRB10, AZGP1, HSPA2

Decreased expression (50):
CHGB, E2F2, CDC20, CD59, PRR7, APLP2, BEX1, TIPARP, COL1A2, TGFBI, IKZF1, PDZK1, CTSC, NPDC1, TGFBR2, DDB2, DNM1L, ACTB, NR2F2, HMMR, CA12, TFF1, MET, DCPH1, PGM1,
COL1A1, HSPB1, COL6A3, STOM, AHNAK2, HMGA2, DDX3Y, KDM5D, RAD23B, TNC, KIF2C, EIF1AY, IGFBP4, KRT15, FLNB, DCT, GRIA2, CCND1, BAG2, RPS4Y1, AMMECR1, ACLY, TMED9, ASCL1, TSPYL5
